Set: PTPA
Species: Homo sapiens
Database: Harmonizome dataset LINCS L1000 CMAP CRISPR Knockout Consensus Signatures
Link: https://ncbi.nlm.nih.gov/gene/5524
Set type: gene perturbation
Association: gene-gene associations by differential expression of gene A following perturbation of gene B
Measurement: gene expression by L1000 assay

Increased expression (250):
TM4SF1 THBS1 KRT14 SGCE PEG10 HTRA1 JAG1 IGFBP1 COL11A1 DSP CYP1B1 AKR1C2 DEGS1 SNAI2 HSPA1A COMP TIMM22 FST FN1 IPO13 AOPEP INHBA VTCN1 POSTN SLC38A1
ID3 ENAH CIAO3 TIMP3 AKR1B1 ITGAV AKR1C1 RAMP1 CXCL14 S100A2 GNAS SQLE FOXD1 PLOD2 RABGGTB LRRC15 HMOX1 JMJD6 PPP1R14B MXRA8 ASPN CTSK CCL20 CST6 NVL
GADD45A KLK5 IL17RB RPS27L PFN2 TOB1 G0S2 PPP1R3C TGFBI APOB APOD CA12 STC2 EIF1AX H1-2 PCP4 SMAD7 NFATC3 LCP1 AFP KRT23 POLR2D CCN2 ITGBL1 CLCN7
SERPINB2 ELOC EMP1 DDX21 BGN HOXC10 SIX1 LRRFIP1 PLEC ZNF706 AMIGO2 HERPUD1 SCN3A SLC35D1 AGAP1 LOX PLAAT3 PTK2B PXDC1 PLPPR1 EVI5 RTN2 AHSG FGFR1 PTN
STAG3 OSBPL8 IER5 LOXL2 LMNA LYPD1 SKIC2 ZIC1 CLEC2B ARMCX3 COL6A3 S100A10 AMDHD2 GNG11 BTG1 ADAM9 AHR CDH11 ARHGAP29 MIR22HG TSPYL5 ALB TNFRSF12A RRAGA ENY2
SMC1A GLS FTH1 EMP2 P4HA1 GPR88 KCTD12 PERP MPC2 PLK2 ZC2HC1A DYNLL1 THBS4 ACAN KRT16 SEC61B DDIT3 CACNA1A ANKRD12 KRT5 THBS2 ZNF395 COL16A1 CYP1A1 MMP1
RTN4 CNIH4 TUBB2B GOLT1B CCNA2 RNF139 SCGB2A2 BTG3 ZNF423 COCH ATP5F1E PDPK1 ADK XIC KIF1A GRK2 KRT15 MRPL13 STAB1 DHRS2 SNRPG CD9 FGL1 SIX2 YBX1
TFRC IGF1R COL2A1 DCX SLC25A14 SRSF10 CRY1 KIF5B TUBA4A SPINK1 LGR4 UBE2E3 GNG5 NDE1 NEDD4 FAM110B CHAC1 PITX3 NUPR1 MAFB DEF8 NCKAP1 SCAF4 ANKRD11 PLEKHM1
RNF115 WSB1 ABHD3 MAFG RGS19 PKIA ATP5MG GGH TTR DOK5 KLF10 TIMM8B LIMS1 TRPS1 KLK7 YTHDF1 CA6 MYC CALML5 EIF3H LUC7L ZFHX4 HOXC6 CEL INHBB
RCAN3 SNX7 PDLIM4 TXNDC9 TGFA ARMCX1 BRD2 PECR PELI1 ASGR2 NNAT APOH ENC1 LEPROT ICAM2 NPEPL1 SOX9 SCGB1D2 SYNE3 RGS4 TAGLN3 LOC283683 COL5A1 TMEM45A KCNF1

Decreased expression (250):
MAP7, ATP6V1D, GALNT12, TFF1, PAK1, HBB, PBX1, IFITM1, KRT18, PIP5K1B, FGFR3, SLC6A8, GALNT7, CASP10, TARP, MAP3K5, SORD, SFRP1, TGM2, PRF1, PRDX2, ENPP2, PTCH1, RARRES1, SPRED2,
CDC20, RAD23B, MBOAT7, GIMAP4, CHEK2, MMP12, SPINT2, GUCY2C, EIF1AY, PLA2G2A, IGF1, ABLIM1, FXYD3, SYT1, ERAP2, CLCN3, SELL, GRIA2, SERPINB9, TADA2A, SCNN1A, SORL1, CA2, NLRP2, XK,
ESRP1, COG5, NDNF, ACE2, LDLRAP1, CEACAM5, SNCA, COPS7A, NTS, SIAH2, ACTB, AKAP7, CPA3, TFF3, TSPAN13, HCP5, WFDC1, AGR2, NEBL, LAMP3, CDH3, OLFM1, SELENBP1, IMPA2, BTN3A2,
AHSP, CHGB, CADPS2, SLC5A6, CEACAM6, SEMA4D, LTF, CASP1, MARCHF8, BCL11A, MUC5B, PCSK1, EPB42, INPP4A, ALDH1A2, SLC27A2, IDO1, RHOH, RNF167, ANXA6, CAPNS1, KDM5D, STOM, CARMIL1, XPO7,
FZD5, CST3, ALDH1A1, JARID2, BEX3, SPRR3, UNC13B, NES, EPHA1, GATM, PACSIN2, MNDA, FMO2, DUSP5, NFE2L3, RNF187, SLC15A2, EIF2AK2, C1S, ALDH6A1, FIS1, NHERF1, MTHFD1, PIP4K2B, CTSS,
NQO2, TRIB2, CNTNAP2, PDAP1, NELL2, VWA8, FBXL5, ELP5, LMNB1, GYPC, P2RY14, SELENOP, TRIM58, DIAPH2, CCR2, DLGAP5, CXCL13, NEFH, CH25H, TCN1, GSTP1, LY75, PELI2, GPR18, ASF1B,
SLC4A1, ALAS2, PLEK2, ADCY3, QDPR, RAB20, GSTA1, CD93, L1TD1, TMPRSS2, IDH1, ABHD10, EEF1A2, HCLS1, SERPINB6, TLE4, GANAB, AAGAB, MYO5C, PGD, JADE2, VTI1B, BTN3A1, ENO2, HOPX,
CBX7, SLC25A37, CNOT4, MAN1C1, CLIC2, MOCOS, SPARCL1, RBM47, PSMB9, OAZ2, SLC22A4, CPVL, RHOB, AQP1, CES1, BAZ2B, LXN, ERLIN2, PRMT1, TSC22D1, SLC22A5, APLP2, FOXN3, HMBS, NPL,
AMD1, C1R, BST2, IGSF6, DHRS11, IGFBP6, MYCL, GALC, AKAP8, TCAF1, TAL1, CXCL11, PODXL, CDH1, PLAGL1, TRMT2B, DGLUCY, ZMYM3, ALDH9A1, PHC1, GABARAPL1, DMTN, NANOG, CXCR2, TIE1,
GPD1L, PRKAG1, PTPRZ1, ADAM28, ALDH5A1, BUB1, FBLN5, STON1, FABP7, RNF125, SHTN1, MFSD6, RAP1GAP2, NLGN4X, GLUL, WARS1, CPOX, LRIG1, BTN3A3, VWF, SERPINE2, NKG7, LTA4H, CNR1, IFI16
